# Osteoporosis C0029456 human GSE2208 sample 163

Organism: Homo sapiens
Source: Enrichr library Disease Perturbations from GEO
Set type: genes differentially expressed in disease samples or models against controls
Resource: http://www.ncbi.nlm.nih.gov/geo/

Up-regulated or higher (323):
ABCE1, ABHD5, ABLIM1, ACAT1, ADA, ADAM19, ADAM28, ADD3, ADGRE3, AKAP12, AKAP9, ALDH1A1, ALOX5AP, ANAPC5, ANKLE2, ANP32A, ANXA3, APBB1IP, APOBEC3B, ARFGEF2, ARHGEF6, ARL4C, ATG3, ATP10D, ATP8B4,
ATXN7, AZIN1, BEX4, BLNK, BLOC1S5, BRD3OS, BUD23, C11orf58, C1QBP, C3AR1, CACNA2D3, CACYBP, CCNG2, CCR3, CCT7, CD1C, CD244, CD300A, CD3D, CD9, CDC123, CDKN1C, CENPU, CEP15, CEP192,
CES1, CETN3, CFD, CLC, CLDND1, CLEC10A, CLIC3, CLK1, CLK4, COPB2, COX11, CPA3, CPNE3, CROCCP2, CRYZL1, CSE1L, CSF2RB, CTSS, CXCR4, CYAT1, CYBC1, DCP2, DDX39A, DEGS1, DENND1B,
DENR, DHRS1, DMTF1, DMXL1, DNAJC10, DNMT1, DROSHA, DYNC1LI1, ECPAS, EDC4, EIF2S3, EIF5A, ELAC2, ENOPH1, ENPP2, ENTPD4, EPAS1, ERLIN2, EXOC5, EXOSC8, FADS2, FAM3C, FASTKD3, FBXO11, FCER1A,
FCGR2B, FCGR3A, FKBP11, FKBP5, FMR1, FOLR3, FYCO1, GABARAPL1, GATA2, GDE1, GFI1B, GLOD4, GLT8D1, GLYR1, GNPDA1, GPNMB, GPR183, GSAP, GZMB, H2AC6, H2BC21, H2BC6, H2BC8, H3C10, HACD2,
HBG2, HDAC4, HDC, HERC2, HERC2P9, HLA-DPB1, HLA-DQA1, HLA-DRB4, HLA-DRB6, HNRNPH1, HPGD, HRH4, HSPA13, ID2B, IFNGR1, IFT52, IGHA1, IGHD, IGHV3-23, IGL, IGLC7, IGLV1-44, IKZF1, IL4, IL7R,
IPO5, IRAG2, IRF8, ITGB3BP, ITM2C, JAK2, JCHAIN, KARS1, KAT2B, KBTBD11, KCNN4, KPNB1, LAP3, LILRA3, LILRA4, LILRA5, LIMD2, LOC100133862, LOC100507328, LOC100510678, LONP2, LTB, LYSET, MAF, MAN2B2,
MAPRE1, MARCO, MAVS, MBP, MCM7, MEF2A, MGMT, MPHOSPH10, MRPL11, MRPL39, MS4A2, MS4A3, MTREX, MYB, NAT1, NDUFA5, NGRN, NLK, NOC3L, NOD2, NOLC1, NQO2, NR3C1, NRG1, NRIP1,
NUP88, OAS1, OLFM1, OPA1, OSBPL11, OSBPL3, P2RY14, PCCB, PCNA, PDCD4, PDE4B, PDIA4, PDLIM5, PFDN2, PIAS4, PID1, PIK3R1, PIM1, PLA2G4C, PLEK, PMM2, POU2AF1, PPP1CC, PPP5C, PRKACB,
PRP4K, PRPF3, PRUNE2, PTGDR2, PTGER4, PVALB, PWP1, PXN, RANBP1, RANBP6, RB1CC1, RBM34, RESF1, RFC4, RHOH, RPAP3, RPS17, RPS21, RPS6KA3, RRM2, RXRB, S1PR1, SAMSN1, SCCPDH, SCRIB,
SCRN1, SDHB, SEC24D, SEL1L3, SELENOF, SEPTIN9, SERPINF1, SF3B1, SGPP1, SH3BP5, SHLD2, SHTN1, SKAP2, SLAMF8, SLC10A3, SLC20A1, SLC25A32, SLC38A1, SLC9D1, SMARCB1, SMC4, SMG9, SMPDL3A, SNAP23, SNW1,
SOCS2, SPATA20, SPTSSA, ST6GAL1, STAG1, STN1, SUCLA2, TAF7, TASL, TBC1D8, TBL1XR1, TCERG1, TCL1A, TCN1, TFRC, THOC7, TMEM131, TOPBP1, TPBG, TPGS2, TRAPPC3, TRBC1, TRIM14, TRIOBP, TRMT13,
TRMT61B, TSC22D1, TSPAN13, TTC13, TUBGCP3, TUT7, UBE2B, UBE2G1, UGCG, VCP, VNN2, WDR41, WDR91, XBP1, YEATS2, YWHAE, YY1AP1, ZBTB38, ZC3HAV1, ZCCHC10, ZDHHC4, ZNF652, ZNF91

Down-regulated or lower (277):
ABHD17A, ACBD3, ACVR2B, ADD2, ADISSP, ALOX12, ANTKMT, APH1A, APOBEC3A, AQP6, AQP9, ARFIP2, ARK2N, ASGR2, ASH1L, ATF6B, ATP7A, B4GALT5, BACE1, BANK1, BCL2A1, BCL6, BGN, BPI, BTG2,
C5AR1, CA2, CACNB3, CARD9, CASR, CCL3, CCL5, CCR1, CD1D, CD24, CD82, CD83, CDA, CDC14B, CEACAM6, CHI3L1, CHST5, CLEC1A, CLEC1B, COBLL1, CPB1, CREB5, CRTC1, CRYZ, CSF3R,
CTRL, CTSA, CTSD, CTSO, CXCL8, CYP1B1, CYP27A1, DDX17, DLST, DMTN, DNAJA4, DUSP1, DYSF, ECM1, EGLN2, EGR1, EGR2, EGR3, EHD3, ENC1, ENTPD6, ETHE1, EXPH5, EXTL2, FANCA,
FCGR1BP, FCGR1CP, FCGR2C, FOS, FOSB, FPGS, FSTL1, GBP1, GET1, GGA1, GIPC1, GJB1, GJD2, GK, GMIP, GNA15, GNB2, GOLM1, GP1BA, GPR12, GSTM1, GSTM2, GSTM4, GTF2F1, H2AC18,
HBEGF, HINFP, HK3, HLA-C, HNRNPUL2, HOXC10, HPR, HR44, HSPA1B, HSPA6, IER2, IFT38, IGF2BP3, IRF6, ITGA2B, ITGA5, ITPKB, JUN, JUNB, KCNJ2, KCNMB1, KIAA0513, KIAA0930, KIR2DS1, KLF13,
LACTB2, LAMC1, LBP, LCN2, LDAF1, LENEP, LEPROT, LGALS2, LILRA6, LILRB1, LILRB3, LITAF, LMNB1, LOC101927181, LOC642846, LTBP1, LTF, LUZP4, LYPLA2P1, MAP3K3, MARCHF2, MARK2, MC2R, MCC, MCL1,
MGLL, MID2, MINDY1, MLF2, MLXIP, MMRN1, MRGBP, MT1G, MT1X, MUC3A, MXRA7, MYL9, MYO15B, NAA15, NAA80, NAAA, NCF1, NDUFS5, NINJ1, NME4, NMRK1, NSMF, NUCB1, NUDT3, ODC1,
OR1F1, PANX1, PARD3, PARVB, PCOTH, PDE3A, PDLIM2, PF4, PGAP6, PIGP, PKMYT1, PLAC1, PLPP3, PLXND1, PMAIP1, POLRMT, PPBP, PPM1F, PPP1R15A, PPP3CA, PPP6R1, PPT2, PROS1, PRPF18, PSPH,
PTGS2, RAMP3, RBM14, REC8, REL, RETN, RFNG, RNF44, RPH3A, RPS6KA6, RTN3, S100A12, SCD5, SCO2, SEC14L5, SELP, SERPINB10, SERPING1, SERTAD3, SET, SFN, SGK1, SGSH, SIPA1, SIRAL2,
SLC11A1, SLC2A14, SLC2A3, SLC2A5, SLC66A3, SMAD1, SMARCD3, SMG1P5, SOS2, SPATA6, SRSF6, STAB1, STIM1, STXBP2, TADA3, TAF10, TAF9B, TAS2R1, TCIRG1, TDRKH, TFG, TGFB1, TGFB1I1, TGFB3, THBS1,
TIMP2, TMEM158, TMEM176A, TMEM176B, TMPRSS15, TNF, TNFAIP2, TNFSF10, TNFSF4, TP53TG3B, TPPP3, TREM1, TRIB1, TSC22D4, TXNRD3, TYMP, UNC13B, UPK1B, VCL, VNN1, XAF1, YWHAH-AS1, ZC3H15, ZFP36, ZKSCAN3,
ZNF467, ZNF721

Study: GSE2208
